NDUFA13
Homo sapiens, Harmonizome dataset LINCS L1000 CMAP CRISPR Knockout Consensus Signatures

NADH dehydrogenase (ubiquinone) 1 alpha subcomplex, 13. This gene encodes a subunit of the mitochondrial membrane respiratory chain NADH dehydrogenase (Complex I), which functions in the transfer of electrons from NADH to the respiratory chain. The protein is required for complex I assembly and electron transfer activity. The protein binds the signal transducers and activators of transcription 3 (STAT3) transcription factor, and can function as a tumor suppressor. The human protein purified from mitochondria migrates at approximately 16 kDa. Transcripts originating from an upstream promoter and capable of expressing a protein with a longer N-terminus have been found, but their biological validity has not been determined. [provided by RefSeq, Oct 2009] (NCBI Entrez Gene Database, 51079)

Link: https://ncbi.nlm.nih.gov/gene/51079
Set type: gene perturbation
Association: gene-gene associations by differential expression of gene A following perturbation of gene B
Measurement: gene expression by L1000 assay

Increased expression (250):
AQP3, SLPI, TNFSF10, TM4SF1, FOLR1, SCNN1A, KCNJ15, CXADR, MT1E, CLDN10, ID1, SCGB2A1, LY6E, FST, SERPINA1, H1-10, CARHSP1, MT1F, MBOAT7, TFPI, MT1G, L1CAM, TNNT1, WNT5A, KRT19,
IFIT1, CRIP1, MT1H, MX2, ISG15, EIF5A, C3, DCXR, MT1HL1, JPT1, FLRT3, CDH6, ACTA2, ETFB, EEF1A2, TSPAN1, ID3, GRB7, DNAJC12, CFI, LAGE3, ASRGL1, CHST15, F2RL1, ASH2L,
IFI44L, PAPSS2, CRIP2, PLLP, FGFR3, NR2F1, CAMK2N1, SDC1, IFITM3, RIPK4, RFNG, SCAND1, BPHL, GMDS, FN1, CA2, NHERF1, EIF4EBP1, DEFB1, HTRA1, SST, WFDC1, PRSS21, SPON1, MEIS1,
GSTM3, PLK1, IFI6, EPHX1, PLPBP, OXA1L, WFDC2, AKR1C3, ACVR1B, BCAP31, BAMBI, GALNT6, ADIRF, MT2A, NELL1, IL1R1, NSDHL, CETN2, CXCL14, SLC4A4, FLNA, PNMA8A, LMO3, MSLN, PODXL,
H1-2, ALDH5A1, EXT1, FASN, BST2, AK4, EMX2, ECM1, COG7, CPNE1, IFITM1, GATD3, TMT1A, C7, KCNJ16, RNF128, SLC1A1, SCGB1D2, P3H2, LIMCH1, KRT18, PSME1, AQP1, CPE, MXRA5,
AXL, RAB21, THBS1, SERPINE2, PNMA2, IFITM2, ISYNA1, U2AF1, ARNT2, ANPEP, COL6A3, MECOM, IL10RB, TOMM34, CP, RBBP8, CRYBG1, AKR1C1, FXYD2, SIVA1, UGT2A3, AHCY, SLC34A2, ANXA11, DOK5,
MARCKSL1, PXMP2, AMIGO2, RNASET2, ENO1, LYPD1, TSPAN4, MUC16, RARRES1, LRP2, RAB11FIP1, KRT8, SLCO3A1, SNRPB, CLTB, SLC6A8, DNAJA3, RPN2, CX3CL1, BAD, DAXX, JCHAIN, IL17RB, NEDD9, SLC43A3,
EGLN3, PDZK1IP1, GFUS, H2BC5, IGF1, APEX1, CES1, RARRES2, ADGRG6, GPX1, GNG4, DDR2, OAS3, DHRS9, BHMT, TSPAN8, NQO2, LMO2, PRPF4, GALNT14, SMARCD3, SPR, CYBA, IFIT3, BGN,
KRT17, SEZ6L2, EPRS1, C1R, MRPS18B, IGFBP6, KRT7, NQO1, OLFM1, MDK, TMEM50B, IFI27, NFATC3, OBSL1, SPARC, THBS2, GPRC5C, ELF3, JUP, FERMT1, TSPAN12, NXN, HMGB3, IMPA2, PKM,
TSEN34, PDGFRA, ASF1B, ACOX2, SMAD6, PCSK1N, TFDP1, HILPDA, CELSR1, CFAP298, HOPX, PCNA, SLC25A6, HSP90B2P, PEG3, AKR1A1, CHKB, SULT1A1, EVI2A, CASP2, NNMT, AKR1C2, TNS3, SLC2A10, CA9

Decreased expression (250):
STK10, ZBTB18, TSPYL5, SLC19A2, HSPA1A, CHST2, APOD, CCL4, CYP1B1, TARP, ACSL1, LTF, UBL3, SPRY2, LYST, CDK8, PCDH9, UAP1, CHI3L2, ABCA5, MAN2A1, DST, STK26, CASP3, RANBP2,
FAM30A, CD163, CELF2, TBC1D31, GAL, ADRB2, MMP9, RNF6, VGLL4, IFRD1, GSAP, SACS, RUFY3, GEM, SKIC3, EPS15, CTH, JMJD6, DLG1, E2F2, MAPK6, HSPA2, RPS4Y1, CCL20, ARGLU1,
KCNN2, AKAP8, SYNE3, IRS2, CTSZ, CHD7, GNG12, TRIO, PDE4DIP, LEF1, S100A8, MARCHF3, ADGRL2, GADD45A, RAPGEF2, SPON2, DCUN1D4, SLTM, ITGAM, NEDD4, GOLGA8A, MDM2, NIBAN1, PCP4, USP48,
USP47, NID2, FIS1, NAMPT, SECISBP2L, SENP6, CD8A, ARID4B, EIF2AK3, DNAJB6, N4BP2L2, NCAM1, ANKRD12, MAP4K5, TOGARAM1, VLDLR, BAZ2B, ELOVL5, SELL, TES, JMJD1C, PNISR, C2CD5, LSM5, SYNM,
B4GALT6, ZNF281, CDO1, SLC7A1, SHOX2, SMAD7, TIPARP, MIS18BP1, HSPH1, SMCHD1, ANKRD28, FRS2, SOD2, FCER1G, ZBTB16, ZNF518A, MSL2, LUC7L3, EPB41L3, ZNF266, CD38, ARMCX3, ZNF43, BEX1, PLA1A,
MYC, JARID2, TUBB2B, FOXO1, CXCL13, PIP4K2A, TVP23B, PIK3R1, NCOA3, NEMF, SPTBN1, TNPO1, PANK3, CCND2, VPS45, KIN, SORBS1, ANKRD10, CD36, DUSP5, ZNF107, LGR5, HAUS3, PPM1H, AVL9,
USP32P2, RNMT, KCTD7, SNTB1, WSB1, PAPPA2, ARID5B, PIK3C3, IPO5, PNN, S100A12, RBM26, PPBP, USP12P1, ROBO1, PTGER3, TDO2, CLPX, SERPINB7, ZIC1, ATP8A1, AZGP1, PLAG1, GZMH, BTBD3,
CDK19, MAN2C1, DACT1, IRF4, MAP4K3, STC2, PAGE4, PCF11, CHI3L1, EMP1, SOX11, ELL2, YES1, APOLD1, MOB4, GZMB, CALCA, FNDC3A, FEM1B, TWIST1, CARD8, ZBTB38, EOGT, ITPR1, AP5M1,
IL6, HECA, PLS3, RBM15, EYA1, ATF3, DNAJB2, SUCO, HSPB8, DEPTOR, CCR7, SYNE1, IKZF1, UPF3A, NIT1, MPDZ, GCH1, NAA15, BACH2, FABP5, ZNF146, PFDN2, SOS2, KPNB1, KANK1,
EGR3, METTL3, CRY1, PRKAR1A, CCNT2, TSC22D2, ARHGAP5, TARS1, KRR1, ZNF302, CORO2B, CIAO3, SIAH2, MICU2, PPM1B, MNAT1, HPS4, WDR19, CDC42SE1, AKT3, OLFM4, TSEN2, RSRP1, DBF4, SEC61G
